Gene list: ALDH18A1
Species: Homo sapiens
Database: Harmonizome dataset LINCS L1000 CMAP CRISPR Knockout Consensus Signatures
Description: aldehyde dehydrogenase 18 family, member A1. This gene is a member of the aldehyde dehydrogenase family and encodes a bifunctional ATP- and NADPH-dependent mitochondrial enzyme with both gamma-glutamyl kinase and gamma-glutamyl phosphate reductase activities. The encoded protein catalyzes the reduction of glutamate to delta1-pyrroline-5-carboxylate, a critical step in the de novo biosynthesis of proline, ornithine and arginine. Mutations in this gene lead to hyperammonemia, hypoornithinemia, hypocitrullinemia, hypoargininemia and hypoprolinemia and may be associated with neurodegeneration, cataracts and connective tissue diseases. Alternatively spliced transcript variants, encoding different isoforms, have been described for this gene. [provided by RefSeq, Jul 2008] (NCBI Entrez Gene Database, 5832)
Link: https://ncbi.nlm.nih.gov/gene/5832
Set type: gene perturbation
Association: gene-gene associations by differential expression of gene A following perturbation of gene B
Measurement: gene expression by L1000 assay

Increased expression (249):
TFF1, ST6GALNAC2, JCHAIN, RCAN1, XBP1, GSTM3, GPM6B, LAMB1, GRB10, MICAL2, CAMK2N1, KRT14, PALLD, ARHGEF2, ADM, RHOB, HK2, POSTN, OPN3, WARS1, DDIT4, ASNS, SCGB2A2, S100A7, MMP12,
COL5A2, CREB3L2, POLR2D, ADGRG6, AIM2, HSPA13, RAPGEF2, SPOCK1, DKK1, H2AC6, DUOX2, SARS1, FKBP11, PFKL, SLC2A1, IFI16, PAPSS2, CSRP1, GNPTAB, ZEB1, SMAD3, PTGER4, DDX60, TIMM9, AKR1B10,
FABP4, ISG20, CHPT1, XAF1, TGOLN2, PIP5K1B, MAGEA3, AGR2, GARRE1, SERTAD2, CHST2, PTPRK, CCN2, SIK1, TTC19, PCK2, LIPG, SLC5A6, CA12, ASS1, SLC38A1, NID2, NTRK2, MTCL1, IFI27,
TCAF1, SSX1, AFF1, FNDC3B, KLF9, FEZ2, CD96, SIRT3, THAP9-AS1, DMTF1, RBM47, STC2, IGFBP4, UBE3B, RTCA, COL4A1, APOL6, TSPAN13, SLAMF7, STAT1, GALNT7, ENPP1, RSAD2, PEG10, NELL2,
NUPR1, H1-2, LAMA3, ANO1, CASP10, CSGALNACT1, SOCS1, RABGAP1L, GCC2, PACSIN2, GALNT10, BLTP1, YARS1, TSC22D1, KRT7, MACF1, ERAP1, ANKRD36, ACKR3, SLC25A24, XPOT, AREG, BACH1, FLT3, SOBP,
CDKN1A, SLC16A6, GLS, LAMC1, DNAJC10, COL6A3, TTC39A, ALG13, TES, FN1, CD55, ERLIN2, SRGN, MMP1, FHL2, DUSP5, ARL4A, G0S2, CA4, PLPP3, CRELD2, CST7, PDLIM1, MZB1, NBPF10,
CYTIP, LGALS3BP, TCN1, IKBKE, TM4SF1, EPRS1, CHMP3, TTC3, PFKP, SRPK2, ATP2A3, ABHD4, MTR, BST2, DSC2, SVIL, SLC35A3, KRT19, RIGI, SEL1L, SEL1L3, SEC14L1, TAGLN, TRAPPC10, FCGBP,
PHGDH, CRISP3, MYO10, ATR, AKAP9, ARFGEF2, SCG5, CXCL11, MSRB2, SPG11, GBP1, MX1, DENND1B, DDX10, ATP6V1G1, MLPH, GRK5, KRT20, LAMA4, SMC6, GPX2, ENTPD4, TMED5, TXNDC9, CAPN3,
CLCN3, RAB29, GSDME, URB1, LPIN1, FXYD3, SMCHD1, CLCA4, VLDLR, NOTCH2NLA, RASA1, DYRK1A, ANXA3, CELF2, MAP7, C1GALT1, WWC3, SCUBE2, NBAS, ARMCX3, PI3, GSPT2, LGALS13, TRIB1, CLIC4,
SH3YL1, SLC7A5, CD52, LAX1, SHMT2, ASAP2, ANXA6, PAPOLG, WIPI1, CASD1, ADARB1, SKIC3, MBNL2, TRAM2, SLC1A4, APOBEC3A, GALC, CCNA2, HSD17B2, GARS1, SLC35D1, PROM1, IARS1, RCBTB1

Decreased expression (248):
IGFBP2, MAFB, MUC16, EMX2, MLF1, DACH1, CA2, BEX1, LYN, PLBD1, ASRGL1, MSLN, RAMP1, DHCR24, BAG3, LAT2, CDH2, GSTA1, GATM, MMP9, EIF5A, SCD, CCNB2, SYBU, SCNN1A,
EPHX1, CRABP2, RNF167, LMO2, CLEC11A, SNRPB, CYCS, S100A4, LGALS3, GTF3A, CLDN10, TNNT1, RETREG1, GAL, GRIA2, COPS7A, FILIP1L, TRIM28, BCHE, RNASE2, CP, A2M, TSPAN12, TIMP1, MEIS2,
CD4, CLU, FPGS, GPM6A, ADIRF, HLA-DQA1, FOLR1, CDC42, TEX10, CD14, CST3, TM7SF2, UCHL1, PPP1R14B, SQLE, RPS5, UBE2S, RGS19, BAD, SRSF1, MS4A6A, PRUNE2, PTMS, SORBS3, PXMP2,
FADS1, RAPSN, ATP6V1B1, DDR2, NPTX2, RPS4Y1, DDAH2, CENPBD2P, PKM, LOC283683, C3, RAI2, GNAS, KCNN2, IDH2, MLF2, FCN1, MDK, GTPBP8, RNASE1, PDLIM2, TYROBP, NDRG2, IRX5, NMU,
ABHD6, TMEM176A, ACAT2, HS3ST1, PLCB3, GRB7, HMGB3, PUF60, TENT5A, CNR1, PCNA, ARL3, ANPEP, SOX17, UCP2, HAMP, TCEAL9, TADA3, IL10RA, RIDA, IPO13, DDX39A, EEF1D, MNDA, LYPD1,
AHCY, WASF1, S100A2, CMTM6, TAF9B, ARRB2, ZDHHC11, H2AC25, LDOC1, FCGRT, PTOV1, DNALI1, SPARC, PID1, TUBB2A, PHB2, WBP1L, TREM2, NDUFB8, ILK, CHKB, MSRB1, RAF1, CRLF1, CTSF,
SC5D, ELP5, TPPP3, BANF1, TLN1, SDC2, MTCH2, MSX1, NME4, AIF1, NPRL2, ATP5ME, NOSIP, OTUB1, CSF1R, WFDC2, TMEM176B, MELK, OLFML3, OPHN1, BPIFA1, INSIG1, TRIP6, TECR, SIVA1,
CSNK1E, TMEM14B, HOXB2, RNASET2, DEFA4, GAS1, MS4A3, TBC1D9B, CYB5A, PIN1, SERPINF1, SCD5, ISOC2, DOK5, TRMT112, CALHM2, TPI1, POLR2H, MPPED2, HNRNPF, RNF130, PAFAH1B3, TP53, GPX1, ST6GAL1,
MPO, DCHS1, LZTS3, VPS51, UBR7, PTGER3, CTSH, ACTB, TULP3, MCM7, CYBB, OXTR, CCR1, PTPRE, GRAMD1C, BBLN, ATP5F1D, POGLUT2, CCL20, BAG6, YWHAE, ZNF91, H2AX, SFTPB, COQ8A,
CTSV, RFC4, AKR1C2, MKNK1, AP2M1, SPON1, CYBRD1, SFRP4, SHMT1, TUBB4B, POLR2E, ERGIC3, CHST7, FAM32A, NCAM1, THBS4, LAPTM5, HDGF, IDI1, UBXN7, PSMD2, FPR1, FXYD6
